Set: Anethole trithione_HT-29
Species: Homo sapiens
Database: Harmonizome dataset Tahoe Therapeutics Tahoe 100M Perturbation Atlas
Description: Anethole trithione perturbation in HT-29 cell line (Tahoe Therapeutics)
Set type: drug perturbation
Association: gene-drug perturbation associations by differential expression of gene following drug perturbation
Measurement: gene expression by RNA-seq

Increased expression (100):
LMO7, TNFRSF21, SMAD3, KRT18, KRT8, FTL, GAPDH, EXT1, MYH14, MYH9, TJP1, MYO1E, ABTB2, PABPC1, LOC112694756, TPT1, PLEC, ERRFI1, BCL2L1, DST, AREG, GCNT3, MYO5B, RPS3, NTN4,
CTBP2, FAT1, PLK2, ARHGAP32, KRT20, SPTBN1, KLF5, PDZD8, IGF2BP2, ATXN1, ST3GAL1, PITPNC1, AHNAK, SEPTIN9, RPL3, ACTN4, AKAP13, ATP1B1, EPS8, B4GALT5, EZR, NCEH1, TM4SF1, ITPRID2, FOXO1,
NCOR2, SLC2A1, ACTG1, RPL4, ASPH, PPP1R15A, LIMA1, ETV6, EEF2, TRAPPC9, PDE4D, SLC45A4, RPL19, DSPP, UBC, RPS12, SRRM2, NEDD4L, CCNYL1, KLF6, NUMA1, ZSWIM6, PTPRK, RPS5, ARHGAP23,
PTPRF, MACF1, VMP1, ARHGAP42, TMEM65, TXNRD1, TBC1D8, FZR1, MACC1, HIVEP2, RPL7A, EIF1, FHL2, HSPA8, CD2AP, LDHA, B2M, SGMS2, NFAT5, ABCC3, CTTN, MYEOV, SLC12A2, RPLP0, MYO10

Decreased expression (100):
NDRG1, FRY, FTH1, ITPKC, SCD, TNFRSF10B, NAMPT, GMDS, JUP, MUC5AC, GARS1, ZNF292, RSF1, LOC102724023, ACACA, PTPN12, SAMD12, MAP3K8, DIAPH2, RPL35A, EIF2S2, NECTIN2, RBPJ, ANKHD1, FAM13A,
WASF2, ZMYM2, CHD9, GGNBP2, KLK10, RTN3, CCNL1, SKIL, VASP, SREK1, TRA2A, GOLGA4, THOC2, RBM39, BIRC6, TAX1BP1, ASH1L, PDIA3, CALU, FBXO32, GBE1, PTEN, FOS, TM4SF4, ZMYND8,
PIAS1, ANXA2, KDM5B, RLF, CDK19, NPC1, ZNF148, PIK3C2A, SLC38A1, SLC35A3, GFPT1, PDS5B, PRELID2, ZNF207, HERC4, DYNC2I1, FBXO11, PAN3, KDM3A, KLHL24, CHKA, N4BP2L2, ERBIN, LSR, CEP95,
BAZ2B, PNISR, POLR2A, SOX4, TSC22D2, NFKBIZ, ZNF638, WSB1, LCORL, ABHD12, TMEM165, TRPS1, MICU1, CDK8, HMGA1, TAF15, ANKRD12, HMGB1, PDPK1, GCC2, NUFIP2, P4HA1, ARF4, MXI1, HMGCS1
